Cell-essential genes in JHH-5
Homo sapiens, BioGRID ORCS

To identify gene hits at an FDR < 0.05, ORCS estimated FDRs for the CERES Avana dataset using customized gold-standard positive and negative sets of genes. The custom positive set included genes essential in at least 90% of cell lines in both the CERES Avana dataset (PMID:29083409) and the 10 lines included in Bertomeu et al. (PMID:29038160). The custom negative set included genes essential in zero cell lines from one of the two datasets and in <=10% of the other dataset.

Cells: JHH-5 (Hepatoma Cell Line)
Setup: Timecourse, 21 Days
Phenotype: cell proliferation
Library: Avana (CRISPRn, knockout, Cas9)
Format: Pool, negative selection
Genes scored: 17670
Analysis: CERES
Hit criterion: Score.2 (FDR) < 0.05
Study: Meyers RM (2017), PMID 29083409

Hits (2146):
PSMA6, EIF2S1, SNRPD1, SMU1, CDC123, PSMA3, GINS2, PSMD7, POLR2L, RAN, SARS1, PSMB3, AIRIM, PSMD14, POLR3A, MYC, SNRPF, YARS1, PHF5A, RPL23, WDR82, LSM2, PSMB5, SNRPB, TUBB,
YRDC, PSMA1, RPS20, RUVBL1, DBR1, SF3A1, POLR2E, ANKLE2, DTYMK, KIF11, UTP15, SNRNP200, CDC45, TBC1D3C, CCT3, FARSB, POLR3H, NEDD1, PSMD6, SS18L2, DYNLRB1, POLR2B, NCBP2, BUB3, POLR1C,
KPNB1, VCP, DONSON, MAK16, UTP4, RRM2, CDC16, PRPF8, MASTL, ATP6V1B2, EIF3A, RPS17, RPL11, TCP1, SRSF2, COPG1, AARS1, PSMB4, PRELID1, TRMT112, NUDT21, ESPL1, EEF2, PAFAH1B1, WDR18,
NARS1, WDR43, RPL4, RACK1, XAB2, POLR2J, ETF1, KARS1, RFC2, DPAGT1, RPS11, RPL37, SF3A2, SFPQ, SOD1, PCNA, RFC3, PWP2, HNRNPK, RPL10A, RPL12, CHEK1, SF3B4, NUP93, CDK1,
ELOB, INTS11, ATP6V0C, RPS6, RUVBL2, SMC2, XPO1, PSMA2, POP5, UBTF, DDX49, PSMB6, TXNL4A, VPS25, SEPHS2, CHAF1B, KIF18A, RCC1, LTO1, DNAJC17, PRPF19, URB1, RPL27, SNRPA1, SNRPD2,
PDRG1, TRRAP, LRR1, RPL24, ORC6, SBDS, MED30, PUF60, RPS16, HAUS1, SRBD1, RRM1, POLE, MIS18A, ATP2A2, TARS1, RNGTT, POLD3, DHX37, PRPF31, PSMA5, RPA1, DDB1, RPL18, PDCD2,
MED8, LUC7L3, SDE2, CDK7, POLR2I, RPS29, MAD2L2, CLNS1A, CIAO1, HSPA9, PFDN2, SPC24, RPL19, RPS13, NELFB, CDC5L, THAP1, NIP7, COPB2, RPL14, COPB1, TUBGCP2, RPL7, CDC23, SF3B5,
CPSF1, OSGEP, NEDD8, DDX54, GGPS1, HARS1, WEE1, RPLP2, PLK1, MMS22L, EIF3G, EIF4A1, RBM14, RPL3, BUD31, PELP1, TRNT1, U2AF1, FAU, CARS1, ALG11, TBC1D3H, PPWD1, CDCA8, DUT,
RPS15A, CIAO3, LYRM4, GUK1, CHD4, POLR2A, SF1, TRAPPC3, COPA, YARS2, INTS9, CCND1, TSR1, MTBP, RPP21, SUPV3L1, CKAP5, SAE1, RPA2, TIMM10, CDC7, CNOT3, CDC27, SASS6, NOP58,
SNU13, RBM22, POLR3B, SF3A3, SEC61A1, RSL24D1, H3C15, PKMYT1, PSMD4, NCAPG, TRIAP1, SNRNP25, QARS1, GPN2, PCBP2, SNAPC1, NSF, ACTL6A, SUPT6H, MDN1, PSMA7, WDR55, CENPN, COPS6, PSMD13,
CTCF, MCM7, PPA1, SLC39A7, PRPF38A, TOP2A, MARS2, CHMP6, WDR75, ANAPC11, YJU2, LONP1, TAF1C, PSMA4, SENP6, PPP2R1A, MCM4, RPS9, COPS5, HSPE1, NUTF2, ZPR1, SEC13, NOL9, BRD4,
SPOUT1, EIF3CL, LSM7, ERH, NCBP1, NOC3L, LSM8, CHCHD4, TOMM22, XRCC6, HYOU1, SRP54, RPLP0, TUBG1, CDIPT, SSU72, POLR3K, NACA, DNM2, SRSF3, BUB1B, RPL9, PRC1, POLR1A, MRPL21,
DTL, CCT4, GTF2B, MED11, BRF2, MCM5, TANGO6, BIRC5, RPL18A, DDX10, RBM8A, LARS2, GTPBP4, ATP6V1A, SPC25, SNW1, GPN1, DHX33, CLTC, TXN, XRN2, RRS1, ATP6V1F, DHDDS, WBP11,
GRB2, ZBTB11, SRSF7, NUF2, EARS2, SF3B3, EIF5, ATP6V1G1, RPS24, RRP12, TIMELESS, RBM25, GAPDH, PRMT1, CENPW, USP5, TINF2, POLE2, CDC20, DDX55, VHL, EIF4A3, GEMIN5, RPL31, IMP4,
CENATAC, SNAPC3, MTPAP, SNRPE, GINS1, INTS6, RABGGTB, RPL17, RPL8, EIF3I, EFTUD2, NDC80, PSMD3, ARCN1, MARS1, RACGAP1, CPSF4, NMT1, PPP1R8, PRIM1, RPS25, WDR5, NOL10, POLR2C, MRTO4,
PSMC3, RAD9A, NHLRC2, CCT2, TTC27, WARS1, ARL2, ATP6V0B, RPL32, RPS8, COPS4, CFAP298, TONSL, SNRPC, ABCE1, ZMAT2, ILF3, EIF1AD, MCM6, EIF2B3, GINS4, PGD, NOP56, DYNC1H1, GNL2,
EXOSC8, MCM2, EIF3E, RPL35, TAF6, AFG2B, NAPG, INTS3, ECT2, RTCB, NOP2, PRMT5, PSMG4, RABGGTA, WDR77, BYSL, NDUFS5, FBL, BUD23, PSMC5, WDR74, IMP3, IARS1, CDC37, DDX41,
SF3B1, DYNC1I2, PPP6C, EXOSC6, RPS3, DDX56, PPP1R12A, PSMD2, HNRNPM, PTPN23, NOL6, YKT6, SNRPG, RBBP6, ARIH1, MRPS6, ZNHIT2, PSMB2, PPP4C, CWC22, CDT1, PABPC1, SNAPC5, RAE1, TRAPPC4,
RSL1D1, NPAT, MTOR, UBE2N, ELL, SYS1, ALG2, PDCD11, CHERP, SNAP23, GARS1, NDUFA11, ILF2, NFS1, CAPZB, RNPC3, RPS19, METTL16, METTL14, NOC4L, SNAPC2, UBL5, MRPL43, DMAP1, WNK1,
EP400, SYMPK, MRPS23, CHAF1A, AURKB, TUBA1C, CLP1, VARS2, IARS2, MED17, MRPL18, GTF2A2, PSMD1, MRPL10, AFG3L2, EPRS1, FOXD4, CDK9, CNIH4, SF3B2, RPS27A, DCTN5, NUP85, PRPF38B, PSMC6,
SNRNP35, RPN1, MRPL57, GTF3C6, PRPF6, CCNA2, TARS2, RPE, RPA3, CHMP5, MRPS16, PHB2, FDXR, ALG1, CTNNBL1, TMA16, COA7, U2AF2, LETM1, CSNK2B, NOP9, ISCU, ATP1A1, POLR2D, CENPK,
ISY1, SUPT5H, RPP40, NAA50, FNTB, DARS1, SMG1, RRN3, SMC3, AHCYL1, ACTR2, HEATR1, PHB1, CRCP, SCAP, POLR1H, CYC1, MRPL39, PCID2, RPL36, PAM16, UFM1, RPP14, FCF1, DHX8,
RPL5, POLR1B, PSMC1, MRPL33, SLU7, PAK1IP1, BMS1, MRPL15, RPS12, POLR1E, CIAO2B, RTTN, ATP5F1B, DAD1, RPS14, RBBP4, KRR1, RMP64, NAE1, NUS1, SEH1L, COPS3, NDOR1, WDR12, HNRNPC,
ELP5, COPZ1, RPL7A, THOC7, DHX15, SGF29, RPP30, SRRM1, CSE1L, UBE2I, EXOSC4, CMTR1, SRP14, RAD21, UBA2, RNMT, PMPCB, POLR3F, NMD3, HDAC3, ADSL, CDK4, TNPO3, RPS28, CPSF3,
PTPA, EIF3D, NPLOC4, HINFP, RPS23, KIF23, ANAPC2, TAMM41, MIS18BP1, VMA22, PPP1R10, DHPS, SSRP1, POLR2K, RPL13, USP36, INTS5, PFDN6, TBL3, CYCS, ELP6, PLK4, PREB, POLD1, HAUS6,
MED6, EIF4E, MRPL41, HSPA5, SNRNP27, PGS1, AARS2, SART3, NHP2, AP2M1, ATP5F1D, IK, PIK3C3, UTP20, RPAIN, MED4, EIF2B2, CPSF2, RPS15, RBM19, PRORP, RBBP5, CMPK1, TBCB, RFC5,
ALDOA, NUP133, SYF2, MNAT1, ARF4, GPN3, AK6, NOB1, SNRNP70, GTF3A, PRPF40A, RPL27A, KRI1, UBE2M, MAU2, EIF5A, NUP43, SF3B6, NAPA, SAP18, CCT8, RPS18, METTL1, CRNKL1, TUT1,
SON, ATP5ME, WDR7, SAP30BP, NUP205, ISCA2, TSPYL5, TOP3A, VARS1, RPAP1, HAUS5, FARSA, MRPS11, HARS2, NAT10, CTDP1, WDR3, PRELID3B, NOP10, PMPCA, EIF3M, RFT1, MRPS12, RIOK2, MRPS5,
ECD, SOD2, TRAPPC1, EIF3B, RPS3A, GINS3, ESF1, PDAP1, GTF2E1, CACTIN, RPL37A, GMPS, MRPL49, EXOSC10, PARS2, MED26, ALG14, NAA15, CFLAR, CHMP2A, CEP43, MFN2, FDPS, TIMM9, HMGCS1,
BRIX1, EIF4G1, EEF1A1, INTS1, LSM6, NVL, WDHD1, ZMAT5, TFB2M, TIMM13, NIFK, QRSL1, PSMC2, ACTR6, KANSL3, KATNB1, THOC1, DDX42, SBNO1, ST20-MTHFS, PAXBP1, TIMM44, OIP5, CHORDC1, NDUFS1,
FARS2, CDC6, NOP16, MVD, EXOSC2, EIF3F, MRPL12, ANAPC4, SKA3, PES1, LSM3, RBM28, GSPT1, RAD17, ZNF574, TTI2, TOPBP1, VPS28, MTREX, HAUS4, POLR2H, ZNHIT3, MRPS21, POLR2G, INTS4,
GEMIN6, HSPD1, TOMM40, H2BC11, COX7C, URI1, SNF8, SACM1L, ANKRD20A2P, TFAM, HNRNPU, NRBP1, PPP1R7, NLE1, HIRA, CFL1, ARMC7, MED22, ZNF830, EFL1, TKT, CCT5, THG1L, PPA2, RPS2,
CIAPIN1, RPL23A, RBMXL1, LSM4, RPF2, GET3, HAUS3, GNL3, BANF1, BCLAF1, SRP72, MRPL20, TRAPPC8, ZNF559, RANGAP1, TRAPPC11, TYMS, PPAN, POLR3D, NUBP2, PSMD11, RCL1, PFDN1, SNRNP40, SLC25A3,
HNRNPH1, TICRR, RPLP1, MRPS18B, PTCD3, LARS1, RPL26, TBCA, ZNF207, RPN2, ROMO1, PNPT1, POLRMT, BANP, RPL15, SEPSECS, NXF1, MRPS24, LSG1, BCS1L, RRP1, NDUFAF3, NDUFA8, TTI1, CDK11A,
EIF4G2, RIOK1, SCFD1, SUPT16H, CINP, EEFSEC, GFM1, ATP6V1E1, AP2S1, ARID3A, TOE1, BORA, GTF2H4, TBCD, SNRPD3, TMEM258, THOC3, GNB1L, DET1, PLRG1, SETD1A, PABPN1, UBA52, KRABD5, CSTF1,
MPHOSPH10, NDUFB4, COA6, COX6C, UTP3, NDUFS8, DERL2, SRFBP1, ELP3, NUDC, TPI1, GRPEL1, UFD1, PCBP1, SMC4, PPP1R11, MRPS14, LIN28B, NRF1, MCM3AP, RBM39, INCENP, DDX23, DAP3, MRPL34,
SMN2, ANAPC1, SGO1, PSMB1, VPS41, MAD2L1, POLR2F, PPIE, AFG2A, MMS19, ZBTB35, NOP14, MRPS25, ZNG1B, NDUFB6, TMED7, EIF2B1, HSD17B12, CTPS1, TWNK, CEP192, TUBGCP5, TUBGCP4, UBA5, MAT2A,
CENPA, GPS1, TAF7, UQCRFS1, TRIB1, PTPN11, MRPS35, TAF2, EXOSC5, DOHH, VIRMA, ATR, RARS2, DDX51, PLA2G10, WDR24, GFER, PSMD12, LRPPRC, MED9, MRPL14, TEDC1, SLC25A26, EIF4B, RPL6,
UPF1, RPL34, AQP7, UQCRC2, MRPL4, SARS2, STX5, POLA2, PRPF4, GMPPB, THOC5, DHX16, IPO9, PMF1, MFAP1, SNIP1, PRPF3, OSTC, GET1, UQCRH, METAP2, VPS33A, NFYC, MSTO1, ACTR8,
EIF6, MRPS10, SSBP1, SHQ1, CCNK, DPH3, SPCS2, RCC1L, FAM25G, MRPL35, FEN1, METTL3, NRDE2, KIN, USPL1, MRPS34, NDUFB9, FAF2, ATP5MF, PCF11, WDR70, MCM3, NELFA, PYROXD1, ZNF492,
CUL2, COPS8, SRSF11, RNPS1, DDOST, ERCC2, AQR, ARPC4, HSF1, TARDBP, OR5K2, DDX18, COX5B, VPS18, MRPS22, TUBGCP3, MED7, VMP1, RUMY2, MRPL55, EIF3H, NSUN4, DHFR, FAM86B1, TTK,
STIL, RBAK-RBAKDN, NDUFB8, PPARGC1B, VMA12, C19orf25, TOMM20, FIP1L1, NDUFAB1, MRPL17, TBCC, LCE1C, IPO11, CCNH, BRF1, BCL2L1, ELP1, UTP18, C19orf53, ZNF236, RNF168, GRWD1, POLG, GBF1, COASY,
TAF8, AHCTF1, CUL1, RBM48, CUL3, NUBP1, SMG5, DNAJA3, MRPL16, DDX47, SUGP1, TOP1, DDX6, NDUFB3, ZC3H18, METTL17, NGDN, H3C13, PTPMT1, JAZF1, IPO13, DOLK, KLC2, BOP1, DDX21,
EIF2B5, FASTKD5, UBR4, ADAT2, POLR1F, RAD51, HAUS8, SMNDC1, GJA3, WDR46, PSMG3, PPP6R3, PWP1, TIMM29, CEBPZ, NDUFA6, GPX4, CDC40, MIPEP, MAGOH, SLC7A6OS, PSMB7, PPP1R2, MLST8, ADAT3,
COG3, RAB6A, PSTK, PMM2, PKM, DCTN6, RARS1, ACTB, DDX20, NDUFB7, PPIL1, TXNL4B, MRPS27, RRAGA, DNAJC8, VPS13D, RBM17, MVK, UBA3, GLRX5, METAP1, UQCRC1, PPP2R3C, PC, MRPL28,
PGAM1, MRPS31, ABCF1, TPX2, RGPD6, IFITM3, NOC2L, DNLZ, POP1, ATP6V1C1, UPF2, NDUFA10, NDUFB10, DNAAF10, DNAJC11, WDR4, DDX24, CCT6A, NSA2, CDC73, CHCHD1, MEPCE, CENPT, PHAX, MTG2,
IPO7, SPCS3, GTF2A1, EEF1G, NCKAP1, SEC61G, POLR3C, UBE2L3, OST4, MRGBP, RNASEH2C, TFB1M, COP1, TFIP11, HSPE1-MOB4, KAT8, GTF3C2, CDCA5, URM1, HYPK, U2SURP, RPL17-C18orf32, DCTN3, TLN1, NOTCH2NLA,
MED1, EIF2B4, PFN1, PPIL4, PI4KA, SLC35B1, ANKRD49, PDE4DIP, TSEN2, MYBBP1A, KTI12, CSTF3, SPRTN, NUP214, NDUFAF8, MRPL54, MRPL53, PSMC4, ZCRB1, OR1J1, MRPL38, SEC63, NUP160, SRP9, DENR,
NSMCE1, LTV1, SMARCB1, HJURP, UBAP1, MRPL32, COX5A, INTS14, CENPP, YEATS4, ATP5F1E, RPAP2, LAMTOR2, RPS7, FMC1-LUC7L2, INTS15, RTF2, TRAIP, COPE, TRAPPC5, EWSR1, MRPS9, PPP1R15B, SDHAF2, TSG101,
NAA20, THAP11, ZFP90, ATP6V1H, NME6, POTEG, NAA25, ORC5, RTRAF, NBAS, RPTOR, HEMK2, TSEN54, GTF2H1, EBNA1BP2, HNRNPL, NOL12, MRE11, CTNNB1, MRPL23, RPSA, SRSF1, RRP7A, NCAPH, MED18,
CYB5R4, RNF8, PET117, NDUFC2, CEP135, EXOSC3, TPR, OR6F1, SNAPC4, PELO, NOL7, GOSR2, SART1, PCYT1A, BUD13, CPSF6, MRPL46, MIB1, SURF6, H2BC14, TACC3, MRPL40, SRP68, CCNB1, XPO5,
ELAC2, SPDL1, AKIRIN2, TRMT5, CSNK1A1, PPIL2, RFC4, GEMIN4, ZNF253, NDUFS7, MICOS10, MBTPS1, DCTN2, UTP11, CHTF8, LAMTOR4, MRPL13, GOLGA6A, GRSF1, DARS2, SPATA31A6, POLR3E, NFYB, THOC6, DIS3,
OR4S1, CEP131, MRPL45, ATP5PB, PSMD8, RPUSD4, NDUFS2, PPAT, IFITM2, XRCC5, YJU2B, CENPC, ETFB, ATRIP, AGAP6, NCAPD2, NUCLEOLIN, MIS12, MRM2, GTPBP10, POT1, ARPC3, GTF2H2C, COQ4, PPP1CA,
ACTR10, GLMN, AURKA, NDUFA2, EMC1, PPAN-P2RY11, H2AX, TERF2, 729574, MRPL22, SNUPN, ICMT, PTCD1, COPS2, VPS51, YBX1, SMG6, RBBP8, UQCRB, SDAD1, TAF5, UFL1, CHLSN, VPS35, YEATS2,
GTPBP8, ANAPC10, TTC1, CDK6, MRPL2, ORC1, TMED2, MRPL3, IBA57, MRPL27, MRPL9, XRCC3, DR1, FBXW11, HGS, SFSWAP, NOP53, NUCB1, PDPK1, NUP107, ACTR1B, GGTLC2, RPS27, TELO2, KCTD10,
COX15, RRP15, NDUFB2, RCOR1, LSM11, UBC, CDK2, RPL38, DMAC1, TSFM, MTG1, TAF6L, TUBGCP6, RPAP3, MRPL47, GEMIN7, EXOC3, ORC3, CHMP7, INS, CCDC174, RICTOR, COA5, GTF2F2, GAK,
TPRKB, BRCA2, PNKP, BCAS2, ELP2, AGAP5, PPP2CA, GTF2E2, ANAPC5, MTA2, UTP23, H2BC13, VEZT, RREB1, BUB1, AASDHPPT, RNASEH2A, BNIP1, ZCCHC9, ZC3H8, ALG1L1P, SINHCAF, TRMT61A, WARS2, EMC3,
STRAP, TEDC2, MRPS2, MRPS7, TADA1, HMGN2, KIF2C, ZNG1C, EXOSC7, CARS2, STRIP1, RPL36AL, ZNF254, H2AC12, COX17, NDUFV1, C9orf78, RPL41, TADA3, NDUFB5, CNN2, DDX1, GTF3C4, RHEB, ATL2,
PAF1, PPP4R2, GALP, RPIA, INTS10, KAT5, MCMBP, PSME1, NUP88, ESS2, ATP5F1A, INTS7, LENG8, BARD1, MRPL36, KDM2A, OR4F4, NUDCD3, MYBL2, TIMM23, AHCY, BRCA1, CCDC59, ZSCAN20, DBF4,
NUDT4, PDCD6IP, MED20, TTC4, FNTA, ZW10, ITGB7, NKAPD1, MAX, ACO2, CRKL, H2BC3, TRIT1, OR4C6, MRPS18A, CEP85, ATP5F1C, OR2T3, DHX36, TTF2, NDUFAF7, MRPS26, CTU2, STX4, OR51E1,
RAD51D, HAMP, ELOC, SEM1, TSEN34, PYM1, E4F1, AAMP, RRP9, MRPS18C, WTAP, NDC1, LCMT1, FBXO5, OR8D1, STXBP3, ZBTB7A, H2AC20, RPS5, ATP5MG, LSM5, LSM10, RPF1, MTRF1L, HSPA14,
TUBA1B, ATP6V1D, ARHGEF7, ZBTB17, TUBE1, SPDYE1, NIPBL, NAA35, AURKAIP1, C1QTNF4, PIK3CA, ZNF317, DDX59, EIF3L, TEX10, SDHD, NOLC1, EEF2KMT, EIF1, NDE1, POC1A, ENO1, RPL7L1, DDX11, DNM1L,
NPM1, ZNF763, NUP62, NOL8, TPP2, HSCB, COX19, MIOS, GTF3C1, PPRC1, ZNF676, KCMF1, CXXC1, SPDYE2, TPT1, DDX27, ATIC, PMVK, TICAM2, OR7A17, ATF4, USP8, GABPB1, GTF3C5, GATAD2A,
TGS1, LAMTOR3, POLD2, ZNF468, EIF5B, CYFIP1, ACIN1, POP7, NOM1, TADA2B, FOXRED1, NSMCE3, EIF2S2, HNF1A, YPEL5, ZNF217, NELFCD, TAF1B, MRPL51, SKP1, UXS1, PDE12, MED19, GATC, PFDN5,
H2AC13, GTF3C3, CNOT1, KCNC3, ARFRP1, VPS37A, MRPL37, INTS2, URB2, CARM1, SRP19, SYT1, ALG8, PNN, COX18, MAD2L1BP, NFE2L2, CCDC86, PGM3, TUBB8, NUP58, PSG8, TRPM7, TRMT10C, MOCS3,
RAB10, NDUFV2, RBX1, NUMBL, COX10, BTBD9, RAB7A, H2BC4, PDCD6, RMI1, MYADM, STT3A, TP53RK, EP300, SARNP, DHX9, EMC7, NOPCHAP1, KRTAP5-7, COQ7, CBX1, CAND1, HUS1, CCDC9, ICE1,
CDAN1, H3-3A, SRSF10, GCN1, ZNF284, PSMG1, NDUFAF1, TAF5L, FAM32A, OR1E2, NDUFAF4, NPIPA1, DDX28, STK40, MICOS13, SRCAP, PSD4, AAAS, NBEAL1, WDR33, CFD, DHX30, DICER1, ZNF442, WDR25,
SEC62, CPNE7, NBPF3, MED21, RNF14, LTBP3, HNF4A, STX18, SUMO2, NDUFA9, ASB4, COX4I1, SNRPA, RPL28, POLG2, STRN, H2BC6, TIPIN, OTOP1, OR2M3, ACTR1A, MCAT, CTR9, ZFP69B, DCPS,
DCLRE1B, USP7, LINC03124, DDA1, TRIM49C, RAC1, SDC1, VPS29, ZNF14, MYO1H, RRP36, COQ5, WDR83OS, HSP90B1, IMPDH2, SOS1, TRIP13, GOLGA8K, COQ2, CRLS1, ARGLU1, NOL11, FOXD4L6, TIMM22, EEF1B2,
CHGA, YAE1, SLC7A8, MBD3, SRRM2, INTS8, CACNB3, EXOC4, C1QBP, SRRT, SRPRA, ARMC6, PLEKHG3, SDHC, TAF1A, ARRB1, CHMP4B, EPN3, OR7D4, RAD51C, OR7A10, MTFMT, PTBP1, RAD52, POU5F1B,
SLC33A1, CEBPA, MAPKAP1, PALB2, SEC61B, RPL30, SLC1A5, WBP1L, CCAR1, UTP25, CADM4, BRD8, MED28, NDUFS3, CAD, NR2C2AP, EXOSC9, ACLY, SUGT1, SMC6, CEP55, KRT18, RANBP2, REV3L, ATP5PO,
UTP6, WDR26, NUP155, ERCC3, WDR36, PXN, PTK2, TAF1D, CPAP, OR2T4, MRPS28, GSTT2B, UQCR10, PGPEP1, CNOT9, NUP98, GLE1, PDS5A, DSN1, USF2, RNF40, ZNHIT6, MTERF4, CWF19L2, DYNLL1,
ORC4, CHMP1A, KIF14, NSL1, XRCC2, RIC1, SUPT20H, TUFM, PLEKHN1, GTF2H2, BTF3L4, UBXN4, RINT1, PRKRIP1, FIS1, FAM89B, INTS13, ZNRD2, DDX19A, MDC1, VPS72, TIMM17A, CDC42, SKIC8, PSMG2,
NASP, ZC3H10, OPA1, SLC39A5, OR1J4, ZFP1, MED10, HLA-C, PPM1E, OR1D2, SAMM50, GADD45GIP1, TFRC, DNMT1, CAP1, RNASEK, SMARCA4, RABIF, MRPL19, CHKA, ZRANB2, ASF1B, USP39, SLBP, CFAP20,
MRPL24, SKP2, NUP153, MYBPHL, RPS19BP1, ZNF816-ZNF321P, GATB, SSBP3, RBM4, NOA1, ACTR3, GYS1, GNG3, NDUFC1, CWC27, NAF1, VRK1, BAP1, HS6ST1, MRGPRE, IREB2, TRIM71, SRPRB, ARPC2, STIMATE-MUSTN1,
IYD, IFT70A, NAA40, EXOC5, PRDM10, EPC1, MKNK1, KRTAP5-9, TIMCC, H2AC4, TRUB2, H2AC6, COG2, ZNF407, NPHS1, TBC1D3B, ABCG1, ANAPC13, TIGD1, ANLN, CENPS, MTIF2, SLC25A33, WASHC3, TGFB1I1,
MRPL30, FADS2, ISG20L2, PIK3R4, CCP110, CENPH, ANKRD11, GPR61, DNTTIP2, DOLPP1, EXOC1, CS, MED24, SIGLEC14, COXFA4, NCOA4, TNNT2, THAP12, XYLT2, RNH1, TBCE, GTF2H3, PPY, TAF10, LIN9,
PRODH2, MBD3L2, FADD, ACACA, ZNF692, OR8K1, TM7SF2, EBI3, RPL29, MRPS15, SERBP1, EXT2, NELFE, PPIA, TRIP6, OR4D9, ARID2, ARGFX, BDP1, KDM4A, BCAN, TUBA1A, ABT1, DNAJA1, FNBP4,
CEACAM6, DDX5, PPME1, NUP35, NUDT22, LRRC32, DCTN4, GANAB, DCTN1, SRF, DHODH, H2BC7, LRRC37A3, TERF1, KRTAP4-2, MTRNR2L1, HMGB1, BCL9L, OR5L2, TUBA3D, DPF2, UBE2H, TRA2B, AGBL4, MED29,
PISD, RBM42, WAC, KANSL1, ING3, CENPE, CCT7, DNAJC9, NXT1, MAEA, KDM8, TEFM, ARF1, HAPLN2, KANSL2, SNX32, MUS81, SETD2, TRMT6, CEP295, MEX3A, LAMTOR1, C1D, GABPA, TUBD1,
FGF10, TMEM184A, CNOT2, POGZ, USE1, SAFB, MOG, UNC50, PBRM1, IDI2, CRIPTO, EEF1E1, SIN3A, FAM133B, KCNA10, ST20, ATPAF2, COX16, COL11A2, RASGRP2, PPIAL4D, EGLN2, TAF12, SEMA6B, SP2,
OR4A47, HOXD13, TMEM240, USP37, DPY19L2, RPP38, ATP5PF, DHFR2, LRRC8E, CYP2A13, TIMMDC1, DIMT1, ZNF382, ANAPC15, ZMYND19, PLAAT5, ATP5MF-PTCD1, CCNL1, PNISR, CABP4, LDLR, BORCS8, TMEM165, BAMBI, PHF12,
COX6B1, GAR1, ICE2, KRTAP9-4, EXT1, GPI, LURAP1L, GSTP1, SIPA1, ZEB1, ZNF577, CTDNEP1, MOGS, NBPF11, ANKS6, BRMS1, DPH6, PDE4A, PITPNM1, MED25, UBE2G2, AKT2, DGCR8, NCAPD3, EXOC7,
PFAS, FTSJ3, SCGB2A1, WDR1, FPGS, ZZZ3, TOMM70, ASPM, SSBP4, EPC2, NDUFA13, GPAT2, FLT3LG, NPB, SUPT4H1, KIF18B, STON1-GTF2A1L, CENPL, ZBTB4, ESRRA, CCNC, KIFC2, FOXA1, MTERF3, SKA1,
ALDH3B2, KIF15, LIPT1, CEP68, MST1, ABHD11, SERP2, H2AC14, RPL13A, ELOA3BP, MRPL50, TMEM245, NARS2, PRUNE1, GLRX3, COG4, HDGFL2, OR9Q2, FBXO11, NCAPG2, TEAD3, KRT8, SNRNP48, RELA, ZNF728,
GPR137, RNF4, OLFML3, COX11, PIK3R2, TUBB3, WSCD2, MAST3, OXSM, CLSPN, ACHE, EMC4, DDX19B, HOMER3, FRG2, PSG9, SLC25A10, NPM3, SETDB1, OR4F21, IGF1R
